Set: TUBB6
Species: Homo sapiens
Database: Harmonizome dataset LINCS L1000 CMAP CRISPR Knockout Consensus Signatures
Description: tubulin, beta 6 class V.  (NCBI Entrez Gene Database, 84617)
Link: https://ncbi.nlm.nih.gov/gene/84617
Set type: gene perturbation
Association: gene-gene associations by differential expression of gene A following perturbation of gene B
Measurement: gene expression by L1000 assay

Increased expression (249):
KRT14, NTRK2, TRIM29, CXCL14, LYPD3, KRT17, XIC, INHBB, AUTS2, TM4SF1, LEF1, PDZK1IP1, SLC6A14, PI3, TCN1, SPINK5, S100A7, KRT15, KRT6B, IVNS1ABP, PTGER4, KRT1, TRIP6, SPRR1B, SERPINB5,
ENPP2, PKP1, SYNGR3, TLE4, NDRG1, RCAN1, SELENOP, CYFIP2, MMP12, SERPINI1, RBM47, GALC, HSPA6, GPI, TARBP1, PSAP, CX3CL1, ZNF185, SFRP1, HNMT, CEACAM6, ACVR1B, SERPINB4, SPRR1A, BAG3,
COXFA4L2, GSTA4, IER5, RALB, SLC2A1, HOPX, SERPINB3, GJA1, NCF2, S100A9, PSMB8, SPRR2B, UBA1, TBC1D4, GM2A, TUFT1, GAB2, METTL9, DSG1, HCP5, ZFP36L1, NPY, ZYX, CD59, PLPP3,
REEP5, SEMA4A, NEBL, THY1, RAPGEF2, HLA-B, RHCG, GPR37, KRT81, TESC, COBL, NFATC3, UFC1, CCNG2, HLA-F, NEDD9, APOD, FABP5, IDO1, CLTB, TBC1D31, PLVAP, SPRR3, SEMA4D, BBOX1,
CYP26B1, PAQR6, VSNL1, HLA-C, ANOS1, BAX, SIRPA, LAT2, KRT6A, RNF19B, HECA, ALDH7A1, VEGFA, AIM2, ARAP2, ENO1, IGFBP5, LORICRIN, H2BC5, ADGRE5, IL1R2, FABP7, FGFR1, LY75, SCPEP1,
SCEL, MSRA, CYTL1, CXCL13, ATP6V1B2, SOX9, IVL, EPHB3, ACSL1, FXYD2, NOTCH3, STK32B, TNFRSF10B, PYGB, SIDT2, NEFH, KRT16, CLIP2, LAMP3, RFNG, KLK11, DOCK10, FOSL2, POF1B, SULT1C2,
CCL17, SASH1, CYP27B1, KRT5, SYCP2, SPR, MAP7, CA12, ZNF217, GALNT3, COG7, UNC13B, RNF44, HSPH1, CPE, GRB7, DAAM2, UQCRH, HK2, CD44, RAB33A, MAP4K4, CARMIL1, CDKN1A, ATXN1,
NPR3, SLC25A6, LMO3, CRYBG1, LY6D, LCK, LCP1, TMEM176B, COL4A2, STC1, SLAMF1, IGLL1, PEX6, GALNT11, DSC2, CCL13, PDK3, C1QA, HMGCS1, CDIPT, CDC50A, LRP2, IL21R, DDR2, DEAF1,
IL1B, EEF1AKMT3, CCL22, EIF4H, DEFB4A, EPHX3, ELF5, TYR, IPCEF1, GLS, PDLIM2, FEM1C, GRAMD4, COL7A1, LSM5, MSRB2, SH3YL1, IGSF3, TMPRSS11D, KBTBD11, CXCL11, IL1RN, KRT2, TNC, S100A14,
EIF4B, CRCT1, TOB2, SMPDL3A, ABCG1, FCGRT, TAP1, CTSV, CCND2, RIMS3, HLA-DQB2, VAPB, GNE, CENPE, AMPD2, PSTPIP2, APOBEC3A, SLC1A2, CTSE, BMP7, ERBB4, ATP5MF, ZFAND5, CD248

Decreased expression (249):
TUBB6, PDLIM3, LGALS1, PLA2G2A, ADH1B, ASPN, PLN, FHL1, ARID4A, DES, ABCA8, MT1M, ALDH1A3, ADIRF, OLFM4, THBS1, CD9, AGR2, TCEAL9, KRT18, BCHE, SERPINF1, EIF5A, SLC26A2, RPA3,
RARRES1, ID1, TMEM100, RELN, SCGB2A1, KRAS, WT1, AKR1C2, C7, TMSB15A, MNAT1, MMP1, RARRES2, RHOBTB3, NR2F1, AKAP12, SRPX, SFRP4, DERA, PTGIS, DCN, MYH11, LUM, SNCA, SNAI2,
ANXA2, ZFPM2, TMT1A, HAMP, CD52, HSPB8, LXN, PRDX2, ZNF395, MDK, OSR2, CYP3A4, EEF1A2, CNTN1, ATP1A2, FABP1, LGALS3, LYN, NR2F2, LEPR, SORBS1, CFI, PALLD, AKR1C1, GUCY1A1,
MGP, TGFB1I1, ODC1, TPM2, PCK1, C3, JCHAIN, SERPINB8, RGS1, NCAM1, KLRB1, VNN1, C9, EPCAM, LIMCH1, TUBA1A, AKR1C3, CYBA, AXL, ADH1C, CFH, CYP2E1, AEBP1, ISYNA1, CAV1,
MT1E, ARHGAP15, DCHS1, MYOT, IGFBP1, TIMM22, APOB, ANKRD10, BEX3, PPP3CB, THBS2, CHEK2, HTR2B, SLC38A1, LYZ, SEL1L3, ZDHHC6, CPT1A, DNM1L, STK10, CRP, HNRNPL, ENPEP, IL1RAP, GALNT6,
GPX7, NQO1, MOXD1, CRIP1, MAMLD1, UCHL1, DACT1, CFD, FXYD6, ACSL5, ALDH1A2, KLHL23, ACTG2, PDLIM5, RAB13, CACNA2D2, ABCG2, MATN2, SYNM, NKX3-1, LTBP1, MMP11, TNNI2, CRBN, PLS1,
PIK3R1, FILIP1L, PLAAT4, TBC1D9, DACH1, RAB31, FAIM, PAK1IP1, CYP3A5, ARHGAP29, SCGB1A1, NXN, KRT19, MIR22HG, PDGFRL, ZCCHC24, ZNF91, CASP10, MFAP4, CES1, DMAC2L, NPTX2, ZNF22, ADH1A, NR1D2,
CYFIP1, IL1R1, CD302, NNMT, CCNF, AOX1, TIMP1, CDC42SE1, C1R, MYH10, ZBTB20, NDN, TIPRL, BBX, SELENOW, DSE, PEG3, MTTP, COL11A1, WFDC2, VWA1, MICAL2, NUAK1, SCNN1A, SMPX,
SCAND1, MT1F, AGPAT5, FLNC, ADAMTSL3, HAT1, PDE9A, PKP2, NLGN4X, MBL2, SVIL, MEIS2, PRKD3, BAG2, CCND1, NVL, MB, UGDH, PAGE4, IGF1, TPST1, OAT, GAL, MCAM, LECT2,
CARD10, UGCG, COL3A1, SCG5, UGT2B4, KLF2, LCN2, PIH1D1, PDGFRA, TTC28, DMBT1, SERPINA7, COL10A1, TPD52, KRCC1, PLLP, TNNC1, MEIS1, TARDBP, CALCA, MFAP5, NUSAP1, DAPK1, PPP1R13B
